# Differentially Expressed Proteins In The Midbrain Of R6/2 Vs WT PXD008099

Organism: Mus musculus
Source: Enrichr library HDSigDB Mouse 2021
Set type: gene signatures collected for Huntington's disease research
Resource: https://www.hdinhd.org/

Genes (103):
- Stat1 (signal transducer and activator of transcription 1)
- Lpcat4 (lysophosphatidylcholine acyltransferase 4)
- Glul (glutamate-ammonia ligase)
- Birc6 (baculoviral IAP repeat-containing 6)
- Sgta (small glutamine-rich tetratricopeptide repeat (TPR)-containing, alpha)
- Efhd2 (EF hand domain containing 2)
- Nudt18 (nudix hydrolase 18)
- Sec14l2 (SEC14-like lipid binding 2)
- Rpl37a (ribosomal protein L37a)
- Map6d1 (MAP6 domain containing 1)
- Lrrtm1 (leucine rich repeat transmembrane neuronal 1)
- Serpine2 (serine (or cysteine) peptidase inhibitor, clade E, member 2)
- Cbx5 (chromobox 5)
- Camkk2 (calcium/calmodulin-dependent protein kinase kinase 2, beta)
- Clcn2 (chloride channel, voltage-sensitive 2)
- Dglucy (D-glutamate cyclase)
- Aldh1l1 (aldehyde dehydrogenase 1 family, member L1)
- Prodh (proline dehydrogenase)
- Nos1 (nitric oxide synthase 1, neuronal)
- Ngef (neuronal guanine nucleotide exchange factor)
- Ndrg2 (N-myc downstream regulated gene 2)
- Snx1 (sorting nexin 1)
- Aldh1a7 (aldehyde dehydrogenase family 1, subfamily A7)
- Gale (galactose-4-epimerase, UDP)
- Fdps (farnesyl diphosphate synthetase)
- M6pr (mannose-6-phosphate receptor, cation dependent)
- Slc1a2 (solute carrier family 1 (glial high affinity glutamate transporter), member 2)
- Rnpep (arginyl aminopeptidase (aminopeptidase B))
- Plcl1 (phospholipase C-like 1)
- Tph2 (tryptophan hydroxylase 2)
- Nubpl (nucleotide binding protein-like)
- Acss1 (acyl-CoA synthetase short-chain family member 1)
- Psmd4 (proteasome (prosome, macropain) 26S subunit, non-ATPase, 4)
- Tst (thiosulfate sulfurtransferase, mitochondrial)
- Slc4a4 (solute carrier family 4 (anion exchanger), member 4)
- Itih2 (inter-alpha trypsin inhibitor, heavy chain 2)
- Padi2 (peptidyl arginine deiminase, type II)
- Syt6 (synaptotagmin VI)
- Fn3k (fructosamine 3 kinase)
- Sparcl1 (SPARC-like 1)
- Luc7l2 (LUC7-like 2 (S. cerevisiae))
- Gria3 (glutamate receptor, ionotropic, AMPA3 (alpha 3))
- Rab3b (RAB3B, member RAS oncogene family)
- AW551984 (expressed sequence AW551984)
- Stx12 (syntaxin 12)
- Flot1 (flotillin 1)
- Borcs6 (BLOC-1 related complex subunit 6)
- Itgb8 (integrin beta 8)
- Necab2 (N-terminal EF-hand calcium binding protein 2)
- Ppp2r2d (protein phosphatase 2, regulatory subunit B, delta)
- Pafah1b3 (platelet-activating factor acetylhydrolase, isoform 1b, subunit 3)
- Gas7 (growth arrest specific 7)
- Aldh6a1 (aldehyde dehydrogenase family 6, subfamily A1)
- Phkb (phosphorylase kinase beta)
- Tcerg1 (transcription elongation regulator 1 (CA150))
- Kcnj10 (potassium inwardly-rectifying channel, subfamily J, member 10)
- Fhl1 (four and a half LIM domains 1)
- Amer2 (APC membrane recruitment 2)
- Anapc1 (anaphase promoting complex subunit 1)
- Slc7a10 (solute carrier family 7 (cationic amino acid transporter, y+ system), member 10)
- Sema4a (sema domain, immunoglobulin domain (Ig), transmembrane domain (TM) and short cytoplasmic domain, (semaphorin) 4A)
- Qdpr (quinoid dihydropteridine reductase)
- Gltp (glycolipid transfer protein)
- Cit (citron)
- Mri1 (methylthioribose-1-phosphate isomerase 1)
- Entpd2 (ectonucleoside triphosphate diphosphohydrolase 2)
- Prdx6 (peroxiredoxin 6)
- Shank3 (SH3 and multiple ankyrin repeat domains 3)
- Etnppl (ethanolamine phosphate phospholyase)
- Psme2 (proteasome (prosome, macropain) activator subunit 2 (PA28 beta))
- Gja1 (gap junction protein, alpha 1)
- Flnb (filamin, beta)
- Mycbp2 (MYC binding protein 2, E3 ubiquitin protein ligase)
- Ccdc136 (coiled-coil domain containing 136)
- Spock2 (sparc/osteonectin, cwcv and kazal-like domains proteoglycan 2)
- Slc27a1 (solute carrier family 27 (fatty acid transporter), member 1)
- Slc18a2 (solute carrier family 18 (vesicular monoamine), member 2)
- Cryab (crystallin, alpha B)
- F3 (coagulation factor III, tissue factor)
- Prkcd (protein kinase C, delta)
- Asl (argininosuccinate lyase)
- Ttyh1 (tweety family member 1)
- Sparc (secreted acidic cysteine rich glycoprotein)
- Clmn (calmin)
- Marcksl1 (MARCKS-like 1)
- Acot11 (acyl-CoA thioesterase 11)
- Cp (ceruloplasmin)
- Tmx1 (thioredoxin-related transmembrane protein 1)
- Clu (clusterin)
- Pex5l (peroxisomal biogenesis factor 5-like)
- Hars2 (histidyl-tRNA synthetase 2)
- Pmm2 (phosphomannomutase 2)
- Pitpnc1 (phosphatidylinositol transfer protein, cytoplasmic 1)
- Ppm1g (protein phosphatase 1G (formerly 2C), magnesium-dependent, gamma isoform)
- Cmpk2 (cytidine/uridine monophosphate kinase 2)
- Ryr2 (ryanodine receptor 2, cardiac)
- Sh3bgrl (SH3-binding domain glutamic acid-rich protein like)
- Hmgn5 (high-mobility group nucleosome binding domain 5)
- Hmgcs1 (3-hydroxy-3-methylglutaryl-Coenzyme A synthase 1)
- Gng11 (guanine nucleotide binding protein (G protein), gamma 11)
- Glo1 (glyoxalase 1)
- Acy3 (aminoacylase 3)
- Atp1b2 (ATPase, Na+/K+ transporting, beta 2 polypeptide)
